Organism: Homo sapiens
Source: Enrichr library Proteomics Drug Atlas 2023
Set type: proteins whose abundance changes after treatment with a compound
Resource: https://www.nature.com/articles/s41587-022-01539-0

Up-regulated or higher (148):
- SLC25A1 (solute carrier family 25 member 1)
- TRIM2 (tripartite motif containing 2)
- TMEM59 (transmembrane protein 59)
- CENPP (centromere protein P)
- SDCBP (syndecan binding protein)
- MICA (MHC class I polypeptide-related sequence A)
- MPV17L2 (MPV17 mitochondrial inner membrane protein like 2)
- TIMM23B (translocase of inner mitochondrial membrane 23 homolog B)
- MCL1 (MCL1 apoptosis regulator, BCL2 family member)
- GEMIN7 (gem nuclear organelle associated protein 7)
- NDFIP1 (Nedd4 family interacting protein 1)
- SEMG1 (semenogelin 1)
- APOE (apolipoprotein E)
- SOX4 (SRY-box transcription factor 4)
- GCH1 (GTP cyclohydrolase 1)
- TSEN34 (tRNA splicing endonuclease subunit 34)
- PFKFB4 (6-phosphofructo-2-kinase/fructose-2,6-biphosphatase 4)
- HMOX1 (heme oxygenase 1)
- TMEM41B (transmembrane protein 41B)
- LSS (lanosterol synthase)
- CEBPZOS (CEBPZ opposite strand)
- GNE (glucosamine (UDP-N-acetyl)-2-epimerase/N-acetylmannosamine kinase)
- MICB (MHC class I polypeptide-related sequence B)
- MT1E (metallothionein 1E)
- TPST2 (tyrosylprotein sulfotransferase 2)
- PHLDA2 (pleckstrin homology like domain family A member 2)
- UNC80 (unc-80 subunit of NALCN channel complex)
- DHCR7 (7-dehydrocholesterol reductase)
- JARID2 (jumonji and AT-rich interaction domain containing 2)
- PALB2 (partner and localizer of BRCA2)
- MVD (mevalonate diphosphate decarboxylase)
- TMEM9 (transmembrane protein 9)
- TNFRSF10D (TNF receptor superfamily member 10d)
- PCSK9 (proprotein convertase subtilisin/kexin type 9)
- SYNE3 (spectrin repeat containing nuclear envelope family member 3)
- UNC13A (unc-13 homolog A)
- FAR1 (fatty acyl-CoA reductase 1)
- NEU1 (neuraminidase 1)
- HSD17B7 (hydroxysteroid 17-beta dehydrogenase 7)
- FTL (ferritin light chain)
- PLPP2 (phospholipid phosphatase 2)
- SC5D (sterol-C5-desaturase)
- FTH1 (ferritin heavy chain 1)
- RCAN1 (regulator of calcineurin 1)
- FADS1 (fatty acid desaturase 1)
- ZNF672 (zinc finger protein 672)
- NPC1 (NPC intracellular cholesterol transporter 1)
- FGFR4 (fibroblast growth factor receptor 4)
- SREBF2 (sterol regulatory element binding transcription factor 2)
- TEN1 (TEN1 subunit of CST complex)
- FDPS (farnesyl diphosphate synthase)
- OSER1 (oxidative stress responsive serine rich 1)
- GGPS1 (geranylgeranyl diphosphate synthase 1)
- TESC (tescalcin)
- LPIN1 (lipin 1)
- FN1 (fibronectin 1)
- DNAJC5 (DnaJ heat shock protein family (Hsp40) member C5)
- DHCR24 (24-dehydrocholesterol reductase)
- PLD3 (phospholipase D family member 3)
- RTN4R (reticulon 4 receptor)
- DEPDC1B (DEP domain containing 1B)
- MMAB (metabolism of cobalamin associated B)
- ZNF189 (zinc finger protein 189)
- ARL14EPL (ARF like GTPase 14 effector protein like)
- FDFT1 (farnesyl-diphosphate farnesyltransferase 1)
- CLSTN3 (calsyntenin 3)
- N4BP2 (NEDD4 binding protein 2)
- SDF2 (stromal cell derived factor 2)
- NPC2 (NPC intracellular cholesterol transporter 2)
- ACAT2 (acetyl-CoA acetyltransferase 2)
- TREX1 (three prime repair exonuclease 1)
- ELOVL6 (ELOVL fatty acid elongase 6)
- SERINC3 (serine incorporator 3)
- ERG28 (ergosterol biosynthesis 28 homolog)
- PMPCA (peptidase, mitochondrial processing subunit alpha)
- PANK3 (pantothenate kinase 3)
- ZNF440 (zinc finger protein 440)
- IDI1 (isopentenyl-diphosphate delta isomerase 1)
- MSMO1 (methylsterol monooxygenase 1)
- ACSL4 (acyl-CoA synthetase long chain family member 4)
- ACLY (ATP citrate lyase)
- ACSS2 (acyl-CoA synthetase short chain family member 2)
- LRP8 (LDL receptor related protein 8)
- ZNF444 (zinc finger protein 444)
- MVK (mevalonate kinase)
- INO80D (INO80 complex subunit D)
- MT2A (metallothionein 2A)
- FGFBP1 (fibroblast growth factor binding protein 1)
- SLC29A2 (solute carrier family 29 member 2)
- SEMA6B (semaphorin 6B)
- STARD4 (StAR related lipid transfer domain containing 4)
- MT1X (metallothionein 1X)
- NSDHL (NAD(P) dependent 3-beta-hydroxysteroid dehydrogenase NSDHL)
- FGG (fibrinogen gamma chain)
- ITM2C (integral membrane protein 2C)
- ALDOC (aldolase, fructose-bisphosphate C)
- ITM2B (integral membrane protein 2B)
- FLII (FLII actin remodeling protein)
- PRNP (prion protein (Kanno blood group))
- CRIM1 (cysteine rich transmembrane BMP regulator 1)
- LRIG3 (leucine rich repeats and immunoglobulin like domains 3)
- CYP24A1 (cytochrome P450 family 24 subfamily A member 1)
- GALNS (galactosamine (N-acetyl)-6-sulfatase)
- SQLE (squalene epoxidase)
- TNFRSF21 (TNF receptor superfamily member 21)
- PTTG1IP (PTTG1 interacting protein)
- IDH1 (isocitrate dehydrogenase (NADP(+)) 1)
- NCOA4 (nuclear receptor coactivator 4)
- HMGCS1 (3-hydroxy-3-methylglutaryl-CoA synthase 1)
- SLC45A4 (solute carrier family 45 member 4)
- TNFSF9 (TNF superfamily member 9)
- CYP51A1 (cytochrome P450 family 51 subfamily A member 1)
- PDP2 (pyruvate dehydrogenase phosphatase catalytic subunit 2)
- PCYT2 (phosphate cytidylyltransferase 2, ethanolamine)
- SCD (stearoyl-CoA desaturase)
- SYNE4 (spectrin repeat containing nuclear envelope family member 4)
- TMEM97 (transmembrane protein 97)
- HGFAC (HGF activator)
- FRRS1 (ferric chelate reductase 1)
- ACVR1B (activin A receptor type 1B)
- KDM4D (lysine demethylase 4D)
- LIME1 (Lck interacting transmembrane adaptor 1)
- SCARB1 (scavenger receptor class B member 1)
- CDPF1 (cysteine rich DPF motif domain containing 1)
- ABHD3 (abhydrolase domain containing 3, phospholipase)
- UPF3A (UPF3A regulator of nonsense mediated mRNA decay)
- CD63 (CD63 molecule)
- PEG10 (paternally expressed 10)
- PIP4P1 (phosphatidylinositol-4,5-bisphosphate 4-phosphatase 1)
- IGSF8 (immunoglobulin superfamily member 8)
- NDFIP2 (Nedd4 family interacting protein 2)
- APOB (apolipoprotein B)
- ACACB (acetyl-CoA carboxylase beta)
- INPP5J (inositol polyphosphate-5-phosphatase J)
- BRD10 (bromodomain containing 10)
- ZNF777 (zinc finger protein 777)
- KMT2B (lysine methyltransferase 2B)
- HMGCR (3-hydroxy-3-methylglutaryl-CoA reductase)
- SLC39A3 (solute carrier family 39 member 3)
- SLC38A2 (solute carrier family 38 member 2)
- SYNGAP1 (synaptic Ras GTPase activating protein 1)
- SAYSD1 (SAYSVFN motif domain containing 1)
- ACACA (acetyl-CoA carboxylase alpha)
- LDLR (low density lipoprotein receptor)
- TIMM23 (translocase of inner mitochondrial membrane 23)
- FASN (fatty acid synthase)
- TM7SF2 (transmembrane 7 superfamily member 2)
- SLC30A1 (solute carrier family 30 member 1)

Down-regulated or lower (145):
AADAT, AASS, ABCA7, ABHD17B, ACAD10, ADAMTS7, ADGRE2, ADGRL1, ADIPOR1, AKT1S1, ALDH3B1, ANAPC11, ARMC7, ASIC1, ATP5PF, ATP6V1F, AURKAIP1, B3GNT3, B4GALNT1, BLOC1S3, CABLES2, CCDC77, CCDC88A, CCDC90B, CD55,
CDC37, CFAP58, CMIP, COMMD6, COMMD9, COX15, COX18, CREB3L2, DALRD3, DNLZ, DOHH, DTNA, DUOX1, ECE1, ELFN1, ENDOV, ERCC1, FBF1, FBXW9, FDXACB1, GALNT5, GAS2L1, GATC, GGACT, GID8,
GK5, GPCPD1, GTPBP8, HGH1, HRH1, HS6ST1, HSBP1, HSPG2, HTD2, IGFBP6, IMMP2L, IRF5, KCTD18, KLF13, LIPT1, MAGEF1, MAIP1, MALSU1, MCM9, METAP2, METTL17, MIEF1, MIMS2, MMAA, MTERF3,
MTFMT, MXRA7, NDUFAF6, OXNAD1, PCBD2, PCGF6, PCMTD2, PHC1, PHLDB3, PNKD, PPM1D, PPP2R5C, PPT1, PRR3, PSMC1, PTCD2, PUSL1, PXDN, PXMP4, PYGM, RAB40C, RASGRP2, RHBDD1, RHOQ, RMND5B,
RNF181, RNF220, RSAD1, RTN4RL2, RUFY3, RXRG, SCO2, SDHAF3, SERF2, SERPING1, SGSH, SLC35A4, SLC39A10, SLC39A4, SLC45A1, SP140, SPPL3, SRD5A3, SSNA1, STC2, STK17A, STK40, SULF2, SYTL2, TIMCC,
TMEM177, TMEM186, TMEM65, TP53, TPRG1L, TRAF3, TRAPPC1, TSPAN14, TSPAN31, TSPAN5, UQCR10, USP27X, USP48, VCF1, ZBTB41, ZC4H2, ZNF263, ZNF320, ZNF503, ZSCAN5A

Set: Cyclopamine
